Gene list: ULK2 knockdown 96h HT29
Species: Homo sapiens
Database: Enrichr library L1000 Kinase and GPCR Perturbations
Set type: genes differentially expressed after knockdown, knockout, mutation or overexpression of the named gene
Resource: https://clue.io/

Up-regulated or higher (300):
TNFRSF8, VRK3, TTLL4, KCTD20, PLCB1, GATAD1, TBC1D31, GPT, CEP68, ZNF750, SH3TC2, C9, FHL5, CYTH3, ARHGDIA, MRPL33, SLC9A7, RNPS1, SLC5A7, LOC100507619, C1orf116, FOXRED2, TAS2R14, CFAP70, UBR2,
CST8, F12, MYO5A, GTF2H2B, WDR77, INPP4A, AKAP3, EXOSC2, RIOK3, SMA4, KIR3DX1, ARFGEF2, RBM23, GEMIN4, CYB5R4, CLEC16A, TUBGCP2, KLHL18, ZNF280A, PRRG4, TSEN2, ZKSCAN1, DHX38, SNAPC3, TOMM34,
POLL, ERH, ABCB4, CHRNA6, COQ7, NOSIP, PALB2, SIGLEC9, BRCA1, ST6GALNAC2, PHAF1, PDCD6IP, TTC1, FUT2, BRAF, DIAPH1, S1PR2, MAL, ATP6V0A2, CAMSAP1, CCR8, KRT33B, MAK, ZNHIT1, FAM20B,
SSTR1, SEC16A, PDCD5, IDS, MBOAT7, MGC2752, DCTD, TRMU, GPR6, CENPM, CAMK2G, SUZ12P1, MKLN1, NYX, UBE2A, CCN3, LOC100131510, RACK1, RREB1, CLEC4E, WFDC2, REPS2, MC5R, TTC17, LINS1,
UTRN, ZNF345, PIAS1, STAM2, NTRK3, PAQR6, MTREX, ULBP1, SLC1A4, RBM15B, GRM6, HIF3A, MATN1, SCP2, DNAAF8, ABHD18, TUBA8, SIGLEC15, TRAF3IP3, PXN, MXD1, OR52A1, PRKY, PABPC3, SLC43A1,
KIR2DL2, ZZZ3, KCNA4, DCTN4, ZDHHC13, PRKN, PARP3, MARCHF5, SNRNP40, PUS7, WNT16, DNAH7, ATG10, PTPRG, TBC1D19, GTF3C5, KCNC3, LY9, CUL4B, CSTF2, CA5A, LETM1, ADAMTS13, ZNF280B, TKT,
CCT8L2, KIAA0509, PNPLA3, STAT1, ZFAND5, IVL, MLLT10, RARB, CYCS, HMGCS1, PRKAG2, IFNA10, ALKBH1, CSF3R, RAB8B, RLBP1, NFX1, DNAJC6, FCER1A, SLC35A1, NACA, TNFRSF10C, GSTZ1, ACAD10, SC5D,
PEX16, TAP2, SCGB1A1, CDKL2, MECOM, FAM234B, KATNIP, PDCD11, ABCD4, HEBP1, USP22, RCC1, CST6, EXTL2, NKX6-1, FGF20, ORC5, MDM2, CENPU, ADCK2, ST3GAL5, HSPA4L, COMMD9, LOC100507009, LRP8,
BIN3-IT1, SASH3, SH3GL3, CFAP410, POFUT2, ATXN3, VAPA, SRCAP, USO1, PPARGC1A, SIRPB1, KCNJ14, ACIN1, ZNF384, DNAH2, KIF5C, DPF3, ZBTB43, FOXE3, AP5S1, GIMAP4, HTR2C, LOC100286895, SPI1, CNOT3,
TRAF6, RPL13, THOC2, HRH2, PRORP, DLX6, UPK1A, CTRB2, HPSE, GPER1, ZNF286A, MED6, POLE3, CXCL9, RPL18, PEX1, CLDN16, PCCB, OSER1, CHMP1B, CBL, TF, CACNA1B, PCID2, F2RL1,
CPA2, GAPDH, NFIX, MUC13, ARNT, TMPO, RGSL1, SPP1, TRIM15, DGKG, B2M, HNRNPL, NINJ2, GIN1, SLC22A7, FLJ11710, RANBP2, NABP1, PNO1, RGS12, HOOK1, SLC25A5, OSTF1, HIVEP1, VARS1,
FZD4, CEBPG, H3C6, PSG7, GAD2, OR5I1, JAG1, SMAD3, SERPINB8, PAPSS1, TNKS, UBC, DCAF7, HIGD1A, VCX2, SIRAL2, CDKN2C, DHODH, OSBPL2, RNFT1, RPS3, SCAND2P, OR7E36P, TBX6, RPL10

Down-regulated or lower (300):
RPL7A, LBX1, FLJ20712, CENPQ, HOXD12, PIH1D1, SLC5A5, FKRP, BHMT2, GLP2R, PDZD7, PPY2P, TMCO1, OR2F2, DHRS12, PIN1P1, CENPC, PIN4, ZNF442, PLEKHF2, KIF25-AS1, PCDHB17P, CDC42EP2, MED16, FOXD3,
MSH4, SMG7-AS1, PCYT1B, PRM1, SOX1, PTPN1, SLC26A1, MYF5, JADE3, IL23A, GCM2, PCCA, GABRG3, NTN3, BCS1L, AP2B1, GPR135, GFOD1, PAX3, RSU1, SGSM2, ZNF180, STUB1, TNIP1, ADGB,
S100A13, GIPR, NRBP1, SLC17A6, ZNF184, CDKL5, TYRO3, ADRA1B, ZPR1P1, NR2C1, SUGP1, MORF4L2, C7, LRIF1, MTMR7, PJA1, OS9, TAF2, PKDREJ, H4C7, CALM2, CUL2, CASS4, MIA2, MARK4,
CLEC4M, TSBP1, POLD2, PNLIPRP2, FAM13C, GLS2, CTAGE11P, SSTR5, SEZ6L2, LLPH, GRIN2D, PAFAH1B1, E2F8, NUDT9, ZNF142, NKAIN1, ACAP2, B9D1, RAP2C, FGFR1, GABRA3, GPR68, IFNA1, RPS13, SMPDL3B,
RRN3P1, NECTIN3, PTTG2, HSD11B2, PLSCR2, C6orf62, BMP8A, C1orf174, DRAP1, PDAP1, ZNF771, SCN1A, SMIM7, KIF26B, SUZ12, CD3G, DIS3, GLO1, PPP6R1, JAK3, SCN9A, PAEP, ABCG2, MTRF1L, FDXR,
SERPINA7, NSL1, MOSPD3, PSMB6, H2BC13, SACK1E, KCNH1, PSMA2, FAM90A1, NTS, SNTB2, IQCC, TFAP4, NIPAL3, PCDHA9, SKA1, DKFZP586I1420, DYNC1LI2, ACSL6, GCH1, BTF3P11, YME1L1, CACNA1G, NDUFAF5, TEF,
GLI3, POLR3E, UGT2B17, ARHGAP1, GSC2, IL12B, TAS2R9, PRKCSH, PGAP3, CDK10, GABRA2, RPS20, MIP, DDX49, PLPP3, PAPOLB, HIC1, MFAP1, RTEL1, H4C6, ST8SIA3, DNAJC8, SLC18A1, TERF2, GRIK1,
PPP1R3A, ZSWIM8, NOP14-AS1, NR2F6, REPS1, PEX14, ELOA2, LOC100505870, CSTF2T, WASHC5, HSD17B14, RNF17, PFN1, PRDM5, NPVF, EIF2B5, TAF11, SPO11, LHX5, FKBP8, LMF1, LOC100287483, AZGP1P1, KRTAP5-9, VPS13C,
ITGB1, ACTR1B, RAVER2, SLC19A4P, AIP, CTSK, GRM7, SPATA6L, OR3A2, CAVIN1, NOCT, CCAR2, DBI, TRMT44, THNSL1, MYL12B, KIFC3, RPS10, FAM168A, SLC52A1, MED27, DMD, TNP2, GRN, DEPP1,
PSMB10, SLFN12, FGF12, MSRB2, TRAPPC2L, ANKS1B, KCNJ13, FUBP3, SHH, LOC100130741, RGS11, LOC57399, TBX3, WAC, ASB4, FGF22, ATP2A1, ACADVL, STEEP1, NRXN1, RAX, BRDT, CCDC25, PPFIA3, CBLN1,
HES2, THAP11, RAB7A, PRDM16, SAA3P, MED12, COL19A1, ARHGEF28, KIAA1661, KRT36, DGCR6L, DELEC1, BTD, STRA6, EXOSC4, ZNF329, TECTA, LSM4, ZNF202, ACTL7A, MRPL41, TOP3A, IFT74, ZNF606, TMT1A,
ZNF174, DIAPH2-AS1, MED17, ADRA1A, IL5, PCDHB12, HIRIP3, DLGAP1, FSCN2, CFL1, SUMO1, ELL, MDFI, SLC2A4, NR1I3, CENPO, BORCS8, MMP24, ZNF813, SPINT3, CFAP298, MYO16, MMP17, RPL32, DOK3
